Organism: Homo sapiens
Source: Enrichr library LINCS L1000 Chem Pert
Set type: genes differentially expressed after treatment with a drug or compound
Resource: https://clue.io/

Up-regulated or higher (87):
- PTPRB (protein tyrosine phosphatase receptor type B)
- ASCL3 (achaete-scute family bHLH transcription factor 3)
- DYRK2 (dual specificity tyrosine phosphorylation regulated kinase 2)
- OGFOD1 (2-oxoglutarate and iron dependent oxygenase domain containing 1)
- ZNF787 (zinc finger protein 787)
- ADAM17 (ADAM metallopeptidase domain 17)
- ALG12 (ALG12 alpha-1,6-mannosyltransferase)
- PNLIPRP2 (pancreatic lipase related protein 2 (gene/pseudogene))
- ARHGEF10 (Rho guanine nucleotide exchange factor 10)
- ACSBG1 (acyl-CoA synthetase bubblegum family member 1)
- CDX4 (caudal type homeobox 4)
- CTTN (cortactin)
- AAK1 (AP2 associated kinase 1)
- HAVCR1 (hepatitis A virus cellular receptor 1)
- ZYX (zyxin)
- ZNF512B (zinc finger protein 512B)
- ZZEF1 (zinc finger ZZ-type and EF-hand domain containing 1)
- CDC40 (cell division cycle 40)
- H2BC8 (H2B clustered histone 8)
- CYP51A1 (cytochrome P450 family 51 subfamily A member 1)
- LAMB4 (laminin subunit beta 4)
- DKFZP434A062 (uncharacterized LOC26102)
- MIS18A (MIS18 kinetochore protein A)
- CACNA2D2 (calcium voltage-gated channel auxiliary subunit alpha2delta 2)
- ANGEL2 (angel homolog 2)
- ZNF443 (zinc finger protein 443)
- HNRNPDL (heterogeneous nuclear ribonucleoprotein D like)
- ACAA2 (acetyl-CoA acyltransferase 2)
- BIN1 (bridging integrator 1)
- CYLD (CYLD lysine 63 deubiquitinase)
- CARS2 (cysteinyl-tRNA synthetase 2, mitochondrial)
- CREBL2 (cAMP responsive element binding protein like 2)
- COMMD8 (COMM domain containing 8)
- OTOF (otoferlin)
- RELB (RELB proto-oncogene, NF-kB subunit)
- ZNHIT3 (zinc finger HIT-type containing 3)
- IDUA (alpha-L-iduronidase)
- FGFR3 (fibroblast growth factor receptor 3)
- MTCL2 (microtubule crosslinking factor 2)
- FGF8 (fibroblast growth factor 8)
- ZNF821 (zinc finger protein 821)
- BAHCC1 (BAH domain and coiled-coil containing 1)
- GNAS (GNAS complex locus)
- RAB11A (RAB11A, member RAS oncogene family)
- ZNHIT2 (zinc finger HIT-type containing 2)
- LOX (lysyl oxidase)
- ZNF783 (zinc finger protein 783)
- TMT1A (thiol methyltransferase 1A)
- ZNHIT6 (zinc finger HIT-type containing 6)
- CAPN10 (calpain 10)
- BAZ2A (bromodomain adjacent to zinc finger domain 2A)
- ATP2A3 (ATPase sarcoplasmic/endoplasmic reticulum Ca2+ transporting 3)
- WASHC3 (WASH complex subunit 3)
- ZSCAN12 (zinc finger and SCAN domain containing 12)
- BIRC3 (baculoviral IAP repeat containing 3)
- KCNK1 (potassium two pore domain channel subfamily K member 1)
- ZNF79 (zinc finger protein 79)
- ABCC6 (ATP binding cassette subfamily C member 6)
- ZSCAN16 (zinc finger and SCAN domain containing 16)
- OPRM1 (opioid receptor mu 1)
- COPZ1 (coat protein complex I subunit zeta 1)
- HSPG2 (heparan sulfate proteoglycan 2)
- CDK17 (cyclin dependent kinase 17)
- ZRSR2 (zinc finger CCCH-type, RNA binding motif and serine/arginine rich 2)
- GPRASP3 (G protein-coupled receptor associated sorting protein family member 3)
- HTR5A (5-hydroxytryptamine receptor 5A)
- ANP32A (acidic nuclear phosphoprotein 32 family member A)
- BLCAP (BLCAP apoptosis inducing factor)
- ATP2B3 (ATPase plasma membrane Ca2+ transporting 3)
- SUB1 (SUB1 regulator of transcription)
- FGA (fibrinogen alpha chain)
- RREB1 (ras responsive element binding protein 1)
- LINC00574 (long independently transcribed non-coding RNA 574)
- TBC1D1 (TBC1 domain family member 1)
- SLC26A1 (solute carrier family 26 member 1)
- CPD (carboxypeptidase D)
- CRLF1 (cytokine receptor like factor 1)
- DTL (denticleless E3 ubiquitin protein ligase adapter)
- CEP104 (centrosomal protein 104)
- RPN1 (ribophorin I)
- RFC5 (replication factor C subunit 5)
- ADAM8 (ADAM metallopeptidase domain 8)
- FAM149B1 (family with sequence similarity 149 member B1)
- FAM234B (family with sequence similarity 234 member B)
- DECR2 (2,4-dienoyl-CoA reductase 2)
- BCLAF1 (BCL2 associated transcription factor 1)
- CEP76 (centrosomal protein 76)

Down-regulated or lower (111):
AAK1 ABCA4 ABCG1 ACTB ADAMTS7 ADRB1 ADRB2 AGBL2 AGK ALDH3B1 ALDOC ALX1 ANKRD12 AP2S1 ARHGAP35 ARHGEF18 ARID5B ARL1 ARRB2 ASAH1 ASMT ATP2C1 ATP8B4 ATXN7L1 BBLN
BNC2 BRCA2 C14orf93 CACNB3 CALCRL CALM1 CALML3 CALR CALU CASKIN2 CBLN1 CBS CCDC85C CCDC92 CCDC93 CCL5 CD3G CD4 CD81 CDK16 CDK4 CDT1 CES3 CHD4 CHEK2
CHRNA5 CLEC5A CLN3 CNOT4 COPS8 CPS1 CYCS DCHS1 DDX10 DECR1 DHX9 DNAH17 DNAJA2 DUSP3 DUT EDF1 EHMT1 ELAVL1 ELAVL4 EP300 ERN1 FAM120A FAXDC2 FLJ42627 FMO2
FOLH1 FRMPD1 GAR1 GNG5 GPD2 GPX1 GRN GTF3A HLA-DMB KAT6A LAGE3 LRRC41 LSR MNAT1 MYL9 OPTN PGGHG PMS2P1 POU3F2 RAI14 RALA RBM15B REX1BD RHOV RPL39L
SIRT3 SPAG7 SYPL1 TIMELESS TM9SF3 TNIP1 TOPBP1 TP53BP2 TPD52L2 ZC3H7B ZNF586

Gene set: CPC015 MCF7 24H-paclitaxel-10.0
